# CPC014 NPC 24H-a-275-10.0

Organism: Homo sapiens
Source: Enrichr library LINCS L1000 Chem Pert
Set type: genes differentially expressed after treatment with a drug or compound
Resource: https://clue.io/

Up-regulated or higher (77):
- ABCC5 (ATP binding cassette subfamily C member 5)
- ABCF2 (ATP binding cassette subfamily F member 2)
- ACVR1B (activin A receptor type 1B)
- ADCY1 (adenylate cyclase 1)
- ADCYAP1 (adenylate cyclase activating polypeptide 1)
- AGK (acylglycerol kinase)
- AKR1C3 (aldo-keto reductase family 1 member C3)
- ALDH6A1 (aldehyde dehydrogenase 6 family member A1)
- AOX1 (aldehyde oxidase 1)
- AP3S2 (adaptor related protein complex 3 subunit sigma 2)
- APEH (acylaminoacyl-peptide hydrolase)
- ARFGAP1 (ARF GTPase activating protein 1)
- ARHGAP19 (Rho GTPase activating protein 19)
- ARHGAP28 (Rho GTPase activating protein 28)
- ARPC2 (actin related protein 2/3 complex subunit 2)
- ASAP2 (ArfGAP with SH3 domain, ankyrin repeat and PH domain 2)
- ATG9A (autophagy related 9A)
- BAZ2A (bromodomain adjacent to zinc finger domain 2A)
- BIRC3 (baculoviral IAP repeat containing 3)
- BLTP1 (bridge-like lipid transfer protein family member 1)
- CACNA1I (calcium voltage-gated channel subunit alpha1 I)
- CDC42EP4 (CDC42 effector protein 4)
- CEP164 (centrosomal protein 164)
- CFH (complement factor H)
- CKLF (chemokine like factor)
- COCH (cochlin)
- COL4A3 (collagen type IV alpha 3 chain)
- COMMD8 (COMM domain containing 8)
- CRH (corticotropin releasing hormone)
- CTRB2 (chymotrypsinogen B2)
- DBP (D-box binding PAR bZIP transcription factor)
- DCAF11 (DDB1 and CUL4 associated factor 11)
- DECR2 (2,4-dienoyl-CoA reductase 2)
- DNAI2 (dynein axonemal intermediate chain 2)
- DPT (dermatopontin)
- DST (dystonin)
- EHD1 (EH domain containing 1)
- ESR1 (estrogen receptor 1)
- F13B (coagulation factor XIII B chain)
- FKBP14 (FKBP prolyl isomerase 14)
- GAPDH (glyceraldehyde-3-phosphate dehydrogenase)
- H2BC8 (H2B clustered histone 8)
- HTR3A (5-hydroxytryptamine receptor 3A)
- ICOS (inducible T cell costimulator)
- IFNW1 (interferon omega 1)
- IL16 (interleukin 16)
- ITGA2B (integrin subunit alpha 2b)
- ITPR1 (inositol 1,4,5-trisphosphate receptor type 1)
- KLHL20 (kelch like family member 20)
- LAMB4 (laminin subunit beta 4)
- LDHC (lactate dehydrogenase C)
- LEPR (leptin receptor)
- LOC100507619
- LYN (LYN proto-oncogene, Src family tyrosine kinase)
- MTCL1 (microtubule crosslinking factor 1)
- MTMR8 (myotubularin related protein 8)
- NOX4 (NADPH oxidase 4)
- NTRK2 (neurotrophic receptor tyrosine kinase 2)
- NUBP2 (NUBP iron-sulfur cluster assembly factor 2, cytosolic)
- OPRM1 (opioid receptor mu 1)
- OTOF (otoferlin)
- PLIN3 (perilipin 3)
- PPP1R17 (protein phosphatase 1 regulatory subunit 17)
- PPP2R5D (protein phosphatase 2 regulatory subunit B'delta)
- PRR5 (proline rich 5)
- PTK2B (protein tyrosine kinase 2 beta)
- PTPN13 (protein tyrosine phosphatase non-receptor type 13)
- RBMS1 (RNA binding motif single stranded interacting protein 1)
- RREB1 (ras responsive element binding protein 1)
- SLC26A1 (solute carrier family 26 member 1)
- SNHG20 (small nucleolar RNA host gene 20)
- TMT1A (thiol methyltransferase 1A)
- UBR7 (ubiquitin protein ligase E3 component n-recognin 7)
- WASHC3 (WASH complex subunit 3)
- ZNF821 (zinc finger protein 821)
- ZNF83 (zinc finger protein 83)
- ZNF862 (zinc finger protein 862)

Down-regulated or lower (52):
NIBAN1, BIN1, ATP2B2, ZNF407, CALM1, PI3, KXD1, CHKA, CPNE3, CCNC, NOTCH2, OR10J1, CIB2, ARHGAP25, FASTKD1, POU4F3, CHI3L1, AGRN, FEZ2, PLSCR1, LRRC15, CPE, NALF2, TFDP1, GMNN,
PSD4, RFC2, BCR, IL17RC, CMPK1, SNCA, FOLH1, BCAT1, FBXL12, CD7, KIR3DL1, APBB2, CHCHD7, TXNRD1, ERBB2, DKC1, FAM162A, CAPRIN2, SF3B4, SNX13, ADCY9, FAS, GABRP, DYNLL1, TEDC2,
ATF4, DLGAP1
